Set: TRIO
Organism: Homo sapiens
Source: Harmonizome dataset CM4AI KOLF21J CRISPRi Gene Perturbation Atlas
Set type: gene perturbation
Association: gene-gene perturbation associations by differential expression of gene A following perturbation of gene B
Measurement: gene expression by RNA-seq
trio Rho guanine nucleotide exchange factor.  (NCBI Entrez Gene Database, 7204)

Increased expression (266):
ACOX2, ABCB1, OSTN, GPR22, PAX7, KCNA6, PSMA8, SNTN, SLC6A17, SIX1, CDHR4, C11orf91, KRT17, ADAT3, EIF4E1B, CHST5, LAMB4, GAD1, CD27, SPDYE8, CFAP206, GMNC, XAF1, ALOX15, CD1C,
CHRNB3, C2orf78, SPINK6, SLC26A4, AKAP14, FAM153A, FAM3D, TAS2R3, GPR6, SIX2, SLC6A3, SH3TC1, HAS1, TMPRSS11F, NAPSA, NR1H4, PPBP, CYP2E1, SLC39A4, OR2AJ1, CD68, DLX4, F2, NEUROG2, CX3CR1,
SOWAHB, PTGS2, SPINK13, SETSIP, GPR26, PRELP, BTK, ADRB2, MYO1G, HORMAD1, CABS1, DAPP1, PDE7B, ATOH1, PLCH2, LRRIQ4, TBC1D3I, HAO2, OTOS, ZAR1, ROPN1B, CLDN14, AANAT, HBG2, LMNTD2,
TMPRSS7, WDR64, OR52K2, BTBD3, MRTFB, MAP3K4-AS1, AGA-DT, ZNF593OS, SPAAR, SMIM31, CFAP107, CCDC187, DNAAF8, SMIM36, ANGPTL8, PHF24, FOXC2, NDP, ABCB11, PNMA6F, CLIP4, EDAR, TEX101, LGALS7B, TLE6,
PTPRH, OASL, CDX2, OR2A2, PVRIG, TMCO2, CXCL16, ASIC3, PNPLA1, OR10AG1, IL1RN, C7, SAA1, SPDYC, WDPCP, PGC, MYH13, SCRT2, HHEX, DDX4, EREG, OXGR1, LCNL1, CEBPE, TNR,
MAMDC4, KLHL6, HSPA1L, GLOD5, HPX, AKR1B10, AKR1B15, MC5R, CSF3R, DNAJC22, CPA3, GNG8, CHRFAM7A, APOH, VAX2, PCDHGB1, CCL27, CDH19, PAGE4, KLK4, SAMD7, BEAN1, RIPPLY2, DLX3, PRTN3,
F13B, SLA, HPGDS, CNR2, ZFP92, CATIP, MAB21L3, PCDHGA2, CRHR1, MCCD1, DAB1, GLYATL3, SPATA45, MS4A7, THBD, KLK13, SYT5, ENTHD1, BTBD16, CYP4B1, ISLR2, PF4V1, KRTAP8-1, CLNK, SNAI2,
IGFN1, WFDC11, GHRH, ASCL5, IP6K3, CLCNKA, MT1M, GRAP2, EPN3, FAM9C, LOC105378220, NPAS4, NLGN2, ZNF439, TTC13, GLYCTK, ALX1, FRMPD1, LAT, RAB24, CCDC134, NHLRC1, NFATC4, EYA1, GPR171,
HYOU1, CRIPTO3, DNAAF9, FLOT1, CTDSPL, ZNF879, EXOC4, USH1C, ROBO2, KIF3A, PPM1F, TINCR, ARHGAP42, ZCCHC2, IQGAP2, FOXM1, PHLDA3, ZNF577, MFGE8, LAMC2, H3C6, PPFIA1, DCX, P2RY12, NPLOC4,
FGF20, ASPG, B3GNT4, ZNF835, LOC730098, STXBP1, DGKE, CEP15, SUMF1, TOP6BL, ZGPAT, RNF111, CXADR, DCHS1, ZNF48, GBGT1, SLC9A6, RBFOX2, OR8A1, HAUS4, H4C16, SCLY, MICB, PRKRA, NAA80,
VIPR2, IKZF4, TEX264, BAHD1, PHF21B, RAB3GAP2, UNC80, LGI4, SNAPC2, ONECUT1, RFNG, RBFOX1, UBR4, ADAMTS2, CNTRL, PIP5KL1

Decreased expression (118):
RAB9B FDFT1 DHDH SNPH SPON2 KIF1C-AS1 SLC10A4 SACK1A GABRD MEIG1 ICAM4 TMPRSS11A PPP1R3C AKR7L COL7A1 HIC1 GFAP ADAD2 FLI1 LCN15 PLK5 GGTA1 CSMD3 SLC44A4 SFTPD
TMEM132E IBA57 ACTA1 YIPF7 P2RX1 CHRNA1 CTXN2 SPHKAP RAMACL COX5A CDH15 SYNM DNAH10 ZDHHC11B LEPR DENND11 RAC2 UBE2O HK1 PLK4 SRSF4 TAFA1 LEAP2 TRIO KANK2
RIPOR2 SLC2A3 ARF3 ABCC8 AKAP19 GOLPH3L COCH GYPE TSSK6 OAS3 SLC25A6 PROSER2 S100A6 PHF8 PDE3B ADGRG2 WIPI1 NPTX2 IFT70B PLAC9 DHX34 ANAPC1 RPS21 ADPRHL1 SPNS1
CABLES2 FAM32A RNF7 FAM219B CTR9 ZNF189 KIN TPRG1L PRMT7 FIRRM KPNA1 CDKN3 VEZT ISOC1 TPM2 NTM NDC1 HACE1 UBXN7 TEDC1 C6orf120 SH2D4A NDUFV1 PSMB2 EFHB
DYNC1H1 CACNB3 AKAP13 BEND3 PDE1A KDELR1 VCL SLC34A2 SHMT1 UBL4A VEPH1 ZFAND2B ZNF277 NMT1 CFAP251 ZMIZ1 SLC66A2 SPIN2B
